Organism: Mus musculus
Source: Enrichr library Drug Perturbations from GEO
Set type: genes differentially expressed after treatment with a drug or compound
Resource: http://www.ncbi.nlm.nih.gov/geo/

Up-regulated or higher (233):
1110059G02Rik 1700012O15Rik 1700021J08Rik 9530059O14Rik A130001G05Rik A130049L09Rik A330102I10Rik Acer2 Acta2 Actn2 Adora2a Agt Aldh3b2 Amigo2 Amotl1 Ano2 Arg2 Arid3b Atp10a Atp2a1 Bckdhb C1ql2 C2 C630031E19Rik Cabp7
Calb2 Cartpt Cbln1 Cd28 Cdc42ep3 Cfap221 Cfp Cga Chrna4 Ciart Cpne7 Cpsf2 Crlf1 Crym Csta2 Dbp Ddb1 Defb25 Dgkk Dlk1 Dnd1 Doc2b Dok3 Drd1 Dusp1
Dusp5 Ecel1 Egr2 Egr4 Endou Entpd3 Etnppl F2r Fam171a1 Fastkd5 Fblim1 Fdx2 Fhdc1 Fibcd1 Fos Foxa1 Foxo1 Frem3 Gal Gbp3 Gbx2 Rgs16 Gng7 Gpr149 Gpr151
Gpr6 Gpr68 Gpr83 Gpr88 Gpx3 H2bc27 H3c6 H4c11 Hbb-bs Hbb-bt Hic1 Hmgcs2 Ido1 Ifit3 Ifitm3 Igsf1 Insm1 Insyn2b Irf9 Isg15 Isl1 Itih3 Junb Kcna5 Kcne5
Klf2 Klk8 Klra17 Lad1 Lct Lefty1 Lhfpl5 Lhx8 Ly6a Mkrn2os Mycl Myoz1 Ndn Ngfr Nlrc5 Arc Npas4 Npm3-ps1 Nrip3 Nrn1l Nrsn2 Nsun7 Ntng1 Nts Oasl2
Olfml2b Or2ag19 Or4a79 Or5d16 Or6c68 Or9g4 Oxt P2ry1 Pam16 Pcbd1 Pcdh20 Pcdhb9 Pcp4l1 Pde1b Pdyn Penk Per1 Per2 Phlda1 Pkp2 Plekhd1 Podxl Pou3f1 Ppp1r1b Pramel39-ps
Prkcd Prkch Prok2 Prox1 Prpsap1 Prr7 Prrt1 Ptpn5 Rab37 Rab39b Ralgds Ramp3 Rarb Rasd2 Rasl11a Rem2 Resp18 Ret Rgs8 Rgs9 Rnf182 Rps25 Rsad2 S100a8 S100a9
S1pr1 Serpinb13 Shb Shox2 Sik1 Sik2 Slc10a4 Slc17a6 Slc17a8 Slc25a25 Slc27a1 Slc2a5 Slc35d3 Slc4a1 Slc5a7 Slc6a11 Slc6a12 Sntg2 Sparc Spata2l Spink8 Ssxb9 St8sia2 Stac Stk32b
Stk32c Stk40 Sult1a1 Syndig1l Sytl4 Tac1 Tac2 Tanc1 Tatdn2 Tcf7l2 Tlnrd1 Tmem114 Tmem255a Tmem50a Tnfrsf25 Tnnt1 Tomm70a Tshz2 Tunar Ube2s Usp18 Vapb Vav3 Wfs1 Wipf3
Wnt3 Xlr4a Zbtb20 Zbtb7c Zcchc12 Zfhx3 Zic1 Zpld2

Down-regulated or lower (367):
Idh3a, Apba2, Syt13, Tuba1a, H3f5, Calml4, H2-Aa, Krt12, Homer2, Ctss, Snorc, Adcyap1, Lbp, Lgals1, Crhbp, Ncald, Hkdc1, Gng4, Dlgap1, 9130024F11Rik, Gmfb, Tafa1, Hs3st1, Gpr22, Ptpru,
Epop, Ntn5, Rnf115, Sobp, Garnl3, Ccdc3, Cyfip2, Rapgefl1, Cdhr1, Pgrmc1, Col5a1, Slc17a7, Cdkn1a, Mapk11, Myl4, Prss12, Tnnc1, Nptx1, Slc26a4, Prl, Atp5f1e, LOC100041504, Laptm4b, Chgb, Kl,
Kcne2, Sidt1, Serpini1, Dhcr24, Tcap, Stard8, Otud6b, Lrfn2, Alox12b, Sstr2, Cd6, Tuba8, Vps26b, Pgam1, Ext1, Neurod1, Nupr1, Rasgef1a, Cpne4, Sox5, Col8a1, Prps2, Rps3, C330006P03Rik, Klf6,
Sdhd, mt-Nd6, Dio2, Zfp322a, Noct, Hspa5, Dkk3, Tmed2, Kif21b, Stx1a, St8sia5, Pak1, Shisa4, Or5ac16, Lingo1, Stmn1, Enc1, Rasl10a, D930007N19Rik, Cfap20, Efnb2, Bmp3, Fam81a, H2-Eb1, Slc30a4,
Hace1, Cplx2, Paip2, Maf, Vhl, Cd1d2, Fam131a, Cct5, Gzmn, Pom121, Dnajb9, Tmem108, Ddx3x, Chmp5, Mxi1, Pla2g7, Celsr1, Ndufb4, Ipcef1, Cadps2, Gca, Impa1, Msx1, Actb, Mapre3,
Kcnmb4, Calm2, Mas1, Trim37, Ccnd1, 4732423E21Rik, Steap1, Agpat3, Nppa, Doc2a, Fxyd7, Chic1, S100a10, Golga7b, Slc30a3, Catsperz, Ccn2, Kcnc4, Capn6, Slc13a4, Cbln2, Klk6, Grk2, Hcrt, Rspo2,
Fxyd5, Ube2j1, Faah, Rassf3, Tbr1, Serinc2, Ntng2, Morf4l1b, Sowahb, Gramd4, 4933411G06Rik, Sec14l2, Folr1, Ltk, Cacybp, Pde1a, Pcdh10, Tppp, Btbd10, Rasl11b, Pamr1, Tnr, Fezf2, Cckbr, Pdlim1,
Ly6g6e, Vapa, 4833412C05Rik, Ptprt, Mkx, Adamtsl2, Cort, Cldn2, Tmem178, Prss35, Bnip5, Rasgef1c, Atrnl1, Ccl21a, 9430021M05Rik, mt-Nd5, Defb11, Ca10, Eif3c, Schip1, Gh, Wfdc2, Or10al3, Trim54, Erdr1x,
Chmp4b, Tspyl4, Sparcl1, Slc16a8, Ca12, Gnl2, Ecrg4, Tfap2d, Pdia4, Cacna2d1, Nos1ap, Cox8b, mt-Atp6, Pdf, Slc39a10, R3hdm2, Pcna, Glul, Vxn, Lypd6b, Cryzl1, Igfbp2, Ist1, Prkar1b, Mef2c,
Ndufa5, Wdr73, Bmyc, Tpt1, Cpne9, D230040N21Rik, Micu3, Vsnl1, Dld, Neurod2, Emc7, Galnt9, Khdrbs3, 9330159N05Rik, Serf1, Nrn1, Rsu1, Necab3, Tjp1, Dynlt3, C130074G19Rik, Phyhipl, Tmed10-ps, Il22ra1, Olfm2,
Eid1, 2810029C07Rik, Ccn4, Cirbp, Slc6a3, E2f1, S100b, Ovol2, Pmch, Nrgn, Hectd1, Enpp2, Cox7b, Slc3a2, Kpna3, Arhgap15, Slc12a5, Otop2, Medag, Satb1, Ldb2, Fhl2, Acot5, Col24a1, Pgm2l1,
Gpd2, Tuba3b, Cd74, Ccl17, Otx1, Bhlhe22, Grp, Washc5, Eif4e, Mccc1, Hk1, Mlip, Rras2, S100a5, Ttc9b, H2-Ab1, Mpped1, Nol4, Hs3st2, Nwd2, Plek, Igfn1, Ptprd, Septin9, Sv2b,
Gpm6b, Wnt10a, Igf2, Wnk2, Unc13b, Hspb3, Socs3, Igfbp6, Klhl40, Id2, Cdkn1c, Rdh5, Stac2, Vip, Trhde, Frzb, Kcnv1, Lpgat1, Thbd, Arnt2, Gm9996, CCL21C, Tshz3, Rad51ap2, Gopc,
Rprm, Lcn2, Arl8a, Fbxw7, Igsf21, Cck, Rspo3, Adam9, Cnih3, Kpnb1, Otx2, Map2k1, Eno1b, Pcdhb17, Ttr, Pdzrn3, Aqp1, Selenok, Pnmt, Ywhae, Cox11, Arhgap33, Aldh3a1, Hsp90aa1, Atp5mk,
Tmem184c, Trrap, Crtac1, Ube2ql1, Olfm1, Sostdc1, Plin4, Tmem125, B4galt4, Slc23a3, Sox18, Gucy2g, Dkkl1, Pls3, Nr4a2, Akr1c18, Omp

Gene list: heroin 5462328 mouse GSE30305 sample 2622
Study: GSE30305
